# BRD-K91235484

Organism: Homo sapiens
Source: Harmonizome dataset LINCS L1000 CMAP Chemical Perturbation Consensus Signatures
Set type: small molecule perturbation
Association: gene-small molecule associations by differential expression of gene following small molecule perturbation
Measurement: gene expression by L1000 assay

Increased expression (219):
AIP, LGI2, SLC27A5, COQ3, ARL4A, F2, QRSL1, VTN, C4BPB, FGGY, NDRG2, POGLUT2, HPR, WSB1, UBE2I, DLX5, IGFBP3, PSMC6, FGB, RALGDS, HP, SERPINA10, NDUFV2, STAMBP, F11,
FUT2, MTSS1, YIPF2, TNFRSF4, PTK7, CFHR5, ICOS, FCMR, C5, MMP19, B4GAT1, CFHR2, GPX2, AQP9, PPIG, CCS, HAUS4, RUSF1, FGA, F9, ANGPTL8, THOC1, DNAJC24, MASP2, G0S2,
ITIH1, CFH, CBX8, LOX, APOC3, PROX1, GFI1, TNFSF14, RNF141, F5, C8G, PCDHGA10, KLHDC2, ZC2HC1A, GMFG, HABP2, TNFRSF1B, CFHR4, EFNA3, TIA1, PYCR3, DSPP, CMPK1, COX7A1, DYNC1I1,
ZNF226, AQP5, S1PR4, RHBG, APCS, ADH7, IL10RB, BMERB1, LARP7, SAA4, PON1, KLHDC3, COPS4, RALYL, SERPINC1, AGXT, GABRA1, TMEM106B, CR1, IGFBP7, ACTR1B, C8B, RGCC, ATP2B2, PDSS2,
TFR2, ASGR2, ADK, COLEC11, KIF25, SNX2, KNG1, DHPS, TMEM248, RAB40C, SLC36A1, IGFBP1, CYP2E1, SLA, FAAP24, CBLIF, PKLR, ITIH3, KALRN, F3, DUSP2, PRKAG1, ERO1A, MKS1, ARF5,
NDUFB5, AHSG, PDE2A, AKR1C4, HNMT, NRG1, MCRS1, CD52, ORM1, TMEM168, CIAO1, TWF2, CPS1, EDN2, CACNB4, ANXA10, PCDHGB6, GOLGA2, GPR35, PDCD1, LYRM9, TINF2, NOTCH4, GPAA1, LSM6,
TMEM47, HAMP, CR2, C8A, USE1, SMARCE1, TMPRSS6, FPR1, SLC22A7, BAALC, TM4SF5, FGL1, TIPRL, C17orf75, EXOSC9, RFC4, APOB, SIM2, DLX6, CARD14, CCL16, GPM6A, PLCB2, SLC12A5, PFDN5,
ALDH1L1, TRAF4, VAX2, SLC11A1, SNRPD1, EXOSC8, RBM4, KCNN4, INHBB, CYP4F11, KRT24, FCER2, LUC7L, AUP1, GFUS, THBS3, MAN2B1, CYP2D7, ZNF136, SIRPG, NFIX, PVR, DCTPP1, PTPN2, VIPR2,
CCL7, SPEG, SNRPB2, VCPKMT, PDE6H, DCPS, COXFA4, CASP4, DDX3Y, NEURL1, NNMT, WTAP, POU3F4, EPO, PKD1L1-AS1, CACNB2, TDO2, NAB1, HAO1

Decreased expression (219):
PSIP1 USP9X VCL PIP4K2A NXPE3 LTA4H PPP1R14D SLC17A1 ADIPOR2 RAPGEF2 IQGAP1 STAT1 PMEL SETD3 USP6NL MYOF EGOT UBAP2 KDM5A BPTF CELF2 BRD7P3 GPATCH8 TESK2 HSPA12A
FSTL1 ERCC6L SPEN CLDN6 CTNNAL1 KAT7 PTTG1IP PAIP2B OVGP1 CTPS2 SEC31A GNRH1 MX1 ZRSR2 FOXJ3 USP12P1 ANKRD28 TRIM24 OPTN CUL3 CREB5 AP3D1 BTG2-DT DGCR5 AJAP1
HEXIM1 ATXN7 JCHAIN STAU1 RPRD2 TBC1D9B NSD2 RFC1 HNRNPAB EFNB2 EPB41L3 UPF2 TMEM164 SSH1 CDC14A FBXW11 IFIH1 TDRD7 TBXT SLC45A2 MVB12B KLHL21 XPO7 TAP1 WNK1
KIF16B SORL1 PARD3 HHLA2 GRN EPRS1 MYO9A ACE2 MKNK2 ZNF208 PLEKHM1 RUSC1 HLA-DQA1 AHCYL2 SQSTM1 ARF1 MX2 RPS6KA3 SLC47A1 ZNF257 ABCB9 GPC4 IFI44L FASLG IFI27
DRD3 ZFC3H1 SF3B3 ELP1 TNKS SEPTIN2 ADAMTS1 SAP30L-AS1 APC LAS1L PARP4 POLA1 TNFSF12 LRAT PARM1 GM2A URB2 ACP6 FGD6 RGSL1 TMCC1 ADAR KCNMB4 EVC CYBB
CD207 LPAR3 DNMT3B ZFYVE26 SATB2 SAMHD1 ALAD INPP4A RAP2B IRF1 ZFAND5 G3BP1 PPP2R2A ZSCAN32 EFNA1 BTAF1 HBS1L CDKL5 NUP98 RPS6KC1 FOXN1 MTM1 TTLL5 DNAH9 MTCH1
FAF2 CDH6 CDK2 TEK ATP8A1 TOP1 GLA PSPC1 RHOBTB2 NEK9 MINDY3 SERPINB9 ASMTL ZBED4 AQR SAP30L FAM117A INTS13 TMEM147 RSAD2 SLAMF1 NOP2 ATP5F1B ATG2B OTUD4
DRD4 FASTKD5 DHX57 KDM4C KDM6A CBLL1 CHD7 ACAD8 GNAQ RERE CTNND1 MED13 M6PR CNNM4 RNF44 PHLPP2 CLINT1 SMIM7 SMC1A ANKHD1 GALC SHROOM2 FNBP1 FZD4 RNF10
RPS14P3 L1TD1 AGTPBP1 HYDIN GATA2 SPTLC2 ZBTB10 STS INAVA HLA-G PTBP1 MBD1 MARCHF8 KCNJ14 AIFM1 FYCO1 PTER KIF13B NARS1
